Organism: Homo sapiens
Source: Enrichr library LINCS L1000 Chem Pert
Set type: genes differentially expressed after treatment with a drug or compound
Resource: https://clue.io/

Up-regulated or higher (59):
- LBP (lipopolysaccharide binding protein)
- SNCA (synuclein alpha)
- PLA2G2A (phospholipase A2 group IIA)
- HSD17B6 (hydroxysteroid 17-beta dehydrogenase 6)
- UCHL1 (ubiquitin C-terminal hydrolase L1)
- TBX2 (T-box transcription factor 2)
- PLBD1 (phospholipase B domain containing 1)
- COTL1 (coactosin like F-actin binding protein 1)
- EGFL6 (EGF like domain multiple 6)
- PRKACB (protein kinase cAMP-activated catalytic subunit beta)
- PTGS1 (prostaglandin-endoperoxide synthase 1)
- WASHC4 (WASH complex subunit 4)
- MBD4 (methyl-CpG binding domain 4, DNA glycosylase)
- ATRX (ATRX chromatin remodeler)
- S100P (S100 calcium binding protein P)
- FST (follistatin)
- HTRA1 (HtrA serine peptidase 1)
- FLNA (filamin A)
- RUBCNL (rubicon like autophagy enhancer)
- GUSBP3 (GUSB pseudogene 3)
- ALDOB (aldolase, fructose-bisphosphate B)
- SELENBP1 (selenium binding protein 1)
- MT1F (metallothionein 1F)
- UGT2B17 (UDP glucuronosyltransferase family 2 member B17)
- SEL1L3 (SEL1L family member 3)
- HPGD (15-hydroxyprostaglandin dehydrogenase)
- ST6GAL1 (ST6 beta-galactoside alpha-2,6-sialyltransferase 1)
- ADH1B (alcohol dehydrogenase 1B (class I), beta polypeptide)
- FRY (FRY microtubule binding protein)
- PRAME (PRAME nuclear receptor transcriptional regulator)
- MEIS1 (Meis homeobox 1)
- KCNS3 (potassium voltage-gated channel modifier subfamily S member 3)
- HMGCS2 (3-hydroxy-3-methylglutaryl-CoA synthase 2)
- DCHS1 (dachsous cadherin-related 1)
- APOC2 (apolipoprotein C2)
- BASP1 (brain abundant membrane attached signal protein 1)
- PRKAR2B (protein kinase cAMP-dependent type II regulatory subunit beta)
- PTPRC (protein tyrosine phosphatase receptor type C)
- C1orf54 (chromosome 1 open reading frame 54)
- MAB21L2 (mab-21 like 2)
- KNG1 (kininogen 1)
- FOXF1 (forkhead box F1)
- CRELD2 (CRELD disulfide isomerase 2)
- PYCARD (PYD and CARD domain containing)
- F12 (coagulation factor XII)
- RAD51C (RAD51 paralog C)
- PON2 (paraoxonase 2)
- FABP1 (fatty acid binding protein 1)
- IFITM3 (interferon induced transmembrane protein 3)
- ISG15 (ISG15 ubiquitin like modifier)
- FABP4 (fatty acid binding protein 4)
- NTS (neurotensin)
- GOLGA8A (golgin A8 family member A)
- HIBCH (3-hydroxyisobutyryl-CoA hydrolase)
- UGT2B15 (UDP glucuronosyltransferase family 2 member B15)
- BEX3 (brain expressed X-linked 3)
- MAN1C1 (mannosidase alpha class 1C member 1)
- KRT20 (keratin 20)
- ZBTB20 (zinc finger and BTB domain containing 20)

Down-regulated or lower (51):
- ADO (2-aminoethanethiol dioxygenase)
- APOLD1 (apolipoprotein L domain containing 1)
- AQP1 (aquaporin 1 (Colton blood group))
- BAMBI (BMP and activin membrane bound inhibitor)
- BHLHE41 (basic helix-loop-helix family member e41)
- CCNF (cyclin F)
- CDC25A (cell division cycle 25A)
- CDCA4 (cell division cycle associated 4)
- COL15A1 (collagen type XV alpha 1 chain)
- DDIT4 (DNA damage inducible transcript 4)
- DHRS2 (dehydrogenase/reductase 2)
- DKK1 (dickkopf Wnt signaling pathway inhibitor 1)
- DNAJB1 (DnaJ heat shock protein family (Hsp40) member B1)
- ENC1 (ectodermal-neural cortex 1)
- HERPUD1 (homocysteine inducible ER protein with ubiquitin like domain 1)
- HES1 (hes family bHLH transcription factor 1)
- IFRD2 (interferon related developmental regulator 2)
- IGFBP5 (insulin like growth factor binding protein 5)
- INHBB (inhibin subunit beta B)
- KHDC4 (KH domain containing 4, pre-mRNA splicing factor)
- KRT23 (keratin 23)
- KRT7 (keratin 7)
- LIMA1 (LIM domain and actin binding 1)
- MAT2A (methionine adenosyltransferase 2A)
- MYC (MYC proto-oncogene, bHLH transcription factor)
- NET1 (neuroepithelial cell transforming 1)
- NFIB (nuclear factor I B)
- NFKBIA (NFKB inhibitor alpha)
- NUP62 (nucleoporin 62)
- NUP98 (nucleoporin 98 and 96 precursor)
- PARP2 (poly(ADP-ribose) polymerase 2)
- RAE1 (ribonucleic acid export 1)
- RARRES1 (retinoic acid receptor responder 1)
- REEP5 (receptor accessory protein 5)
- RPL27A (ribosomal protein L27a)
- RPL38 (ribosomal protein L38)
- RPS11 (ribosomal protein S11)
- SEMA3C (semaphorin 3C)
- SLC30A1 (solute carrier family 30 member 1)
- SMYD2 (SET and MYND domain containing 2)
- SPEN (spen family transcriptional repressor)
- TACSTD2 (tumor associated calcium signal transducer 2)
- TBP (TATA-box binding protein)
- TBPL1 (TATA-box binding protein like 1)
- TFAP2C (transcription factor AP-2 gamma)
- TIMM9 (translocase of inner mitochondrial membrane 9)
- TIPARP (TCDD inducible poly(ADP-ribose) polymerase)
- TSC22D1 (TSC22 domain family member 1)
- UAP1 (UDP-N-acetylglucosamine pyrophosphorylase 1)
- VCAN (versican)
- ZNF22 (zinc finger protein 22)

Gene list: LJP006 SKBR3 3H-BMS-345541-10
